Gene list: Menadione_SNU-423
Species: Homo sapiens
Database: Harmonizome dataset Tahoe Therapeutics Tahoe 100M Perturbation Atlas
Description: Menadione perturbation in SNU-423 cell line (Tahoe Therapeutics)
Set type: drug perturbation
Association: gene-drug perturbation associations by differential expression of gene following drug perturbation
Measurement: gene expression by RNA-seq

Increased expression (100):
FRMD4A NAMPT CADM1 VCAN FNDC3B GBE1 DST ITGB1 MYH9 ZNF292 STAT1 TRIO UGCG PDE10A TENT5A GOLGA4 SOD2 MXI1 HIF1A ARRDC3 SNX9 PLOD2 SPTBN1 HNRNPU EXT1
SDK1 RUNX2 TIPARP ATP13A3 SPAG9 CDH13 ELL2 HIPK2 MMP12 PHF21A KCNMA1 EPB41L2 CEP250 IGFN1 YWHAZ OGA NAV2 SLC35F3 HELZ QKI TXNIP ANKS1B ARF4 USP9X FLOT1
SUPT3H HSP90B1 PTPRK TSC22D2 STC2 INSIG1 NFE2L2 PJA2 ESYT2 CD109 UBE2H VEGFA FBXO32 XPO1 LPP SMYD3 SERINC1 MYOF ANLN TM9SF3 MAGI2 COL8A1 JARID2 LDHA FHIP1A
RBM39 LCORL HSP90AB1 CNNM2 SBF2 ARFGEF3 FRMPD4 ABCA1 SPOCK1 YWHAG KIRREL1 TNPO1 GRIN2A RBFOX1 PGK1 MARCHF6 CANX CERT1 DYNC1H1 RB1CC1 PARP14 SEC63 THBS1 EDIL3 LAMP2

Decreased expression (100):
VIM GAPDH TMSB10 MARCKS FTL RPS12 RPS6 DCBLD2 HLA-B RPS3 RPL23 AKAP12 MT2A VCL CD44 GLIS3 RPL37A RPS8 IGFBP3 SLC38A2 RPLP1 RPLP2 EGR1 PTMA HMGA2
RPL35A RPL26 HDAC9 PPFIBP1 RPL9 NABP1 EIF1 FLNB TPT1 PALLD PPARD RPS14 ATP2B1 RPL19 RPL31 RPS27A ITGA3 RPL36 RPS23 RPS19 RPL36A BTG1 RPS24 IFITM3 PTPN12
RPS13 RPL12 PALM2AKAP2 RPL5 RACK1 RPS29 HLA-A ZSWIM6 PHLDB2 GFPT2 GNB1 HIVEP2 LOX RPS17 WWTR1 PHLDA1 RIGI ACTN4 EPAS1 RBCK1 RPL28 ENO2 SMAD3 VMP1 PITPNC1
RPL8 RAB7A RPL34 RPS16 GPC6 ETS1 RPL13A RAP1B CTSB NDRG1 SOX9 S100A9 INTS6 NAP1L1 RPL30 EEF2 PDLIM5 TUT7 CHST15 RPL32 SRSF11 HERC4 EEF1G IFI6 TBCA
